# GSE127252 2 V 3 SULFORAPHANE MOUSE

Organism: Mus musculus
Source: Enrichr library RummaGEO DrugPerturbations 2025
Set type: genes differentially expressed after treatment with a drug or compound
Resource: https://rummageo.com/

Up-regulated or higher (40):
Rnf169, Abhd2, Musk, Igfn1, Zcchc24, Cfap44, Tmem102, Atp13a4, Stk32a, Lrrc75b, Tor1aip2, Tfpi, Nqo1, Trp53inp1, Six6, Gpr55, Ffar1, Mesp2, Gpr152, H6pd, Eeig1, Krt17, Chrm3, Tac4, Slfnl1,
Mest, Itgav, Igf2r, Nherf4, Ncoa4, Ulbp1, Aff1, Zfhx3, Tmem63c, Cd300lb, Btg4, Wdr49, Npr2, Dennd2b, Pparg

Down-regulated or lower (40):
Aacs, Actl6a, Anapc5, Arhgef2, Aurkb, Brd9, Ccdc34, Cep44, Cwc22, Espl1, Fabp5, Fen1, H2az2, Haspin, Kctd20, Maged1, Magohb, Micu1, Mphosph6, Mvk, Ndc80, Nkapl, Nup133, Ostn, Papss1,
Parp2, Paxip1, Poc1a, Rfc3, Riok1, Sf3b6, Shmt2, Slc35b1, Spag5, Srbd1, Srebf2, Tcf7l1, U2af1, Ugt8a, Yeats4

Study: GSE127252
